BACE1
Homo sapiens, Enrichr library Proteomics Drug Atlas 2023

Set type: proteins whose abundance changes after treatment with a compound
Resource: https://www.nature.com/articles/s41587-022-01539-0

Up-regulated or higher (146):
- HPX (hemopexin)
- HEXIM2 (HEXIM P-TEFb complex subunit 2)
- PLEKHH2 (pleckstrin homology, MyTH4 and FERM domain containing H2)
- PRKCG (protein kinase C gamma)
- BORA (BORA aurora kinase A activator)
- ZWINT (ZW10 interacting kinetochore protein)
- ZDHHC2 (zDHHC palmitoyltransferase 2)
- PPP2R5C (protein phosphatase 2 regulatory subunit B'gamma)
- AKT1S1 (AKT1 substrate 1)
- COA4 (cytochrome c oxidase assembly factor 4 homolog)
- IFITM3 (interferon induced transmembrane protein 3)
- ANP32E (acidic nuclear phosphoprotein 32 family member E)
- UQCRH (ubiquinol-cytochrome c reductase hinge protein)
- NUCB1 (nucleobindin 1)
- PLK4 (polo like kinase 4)
- CD63 (CD63 molecule)
- CIB1 (calcium and integrin binding 1)
- DCHS2 (dachsous cadherin-related 2)
- SLC6A8 (solute carrier family 6 member 8)
- ZNF100 (zinc finger protein 100)
- OSBPL1A (oxysterol binding protein like 1A)
- RPLP1 (ribosomal protein lateral stalk subunit P1)
- EIF4EBP2 (eukaryotic translation initiation factor 4E binding protein 2)
- ANTXR1 (ANTXR cell adhesion molecule 1)
- LAMA2 (laminin subunit alpha 2)
- PPP1R2B (PPP1R2 family member B)
- COMTD1 (catechol-O-methyltransferase domain containing 1)
- PDE5A (phosphodiesterase 5A)
- APOB (apolipoprotein B)
- AAMDC (adipogenesis associated Mth938 domain containing)
- GRTP1 (growth hormone regulated TBC protein 1)
- WASHC3 (WASH complex subunit 3)
- ADAM22 (ADAM metallopeptidase domain 22)
- HGFAC (HGF activator)
- ZNF761 (zinc finger protein 761)
- HBB (hemoglobin subunit beta)
- MXRA7 (matrix remodeling associated 7)
- CASP9 (caspase 9)
- NDUFAB1 (NADH:ubiquinone oxidoreductase subunit AB1)
- MRPL12 (mitochondrial ribosomal protein L12)
- HGH1 (HGH1 cochaperone)
- TOB1 (transducer of ERBB2, 1)
- ENO1 (enolase 1)
- TPM3 (tropomyosin 3)
- CHN1 (chimerin 1)
- BRD7 (bromodomain containing 7)
- COX5A (cytochrome c oxidase subunit 5A)
- CYB5A (cytochrome b5 type A)
- MPZL2 (myelin protein zero like 2)
- RAB5IF (RAB5 interacting factor)
- ZNF205 (zinc finger protein 205)
- LSM5 (LSM5 homolog, U6 small nuclear RNA and mRNA degradation associated)
- FGB (fibrinogen beta chain)
- SS18 (SS18 subunit of BAF chromatin remodeling complex)
- ANP32A (acidic nuclear phosphoprotein 32 family member A)
- ZFAND2A (zinc finger AN1-type containing 2A)
- RGS12 (regulator of G protein signaling 12)
- DDTL (D-dopachrome tautomerase like)
- SPATA33 (spermatogenesis associated 33)
- BRK1 (BRICK1 subunit of SCAR/WAVE actin nucleating complex)
- MAST2 (microtubule associated serine/threonine kinase 2)
- PFDN5 (prefoldin subunit 5)
- CCDC150 (coiled-coil domain containing 150)
- CHCHD4 (coiled-coil-helix-coiled-coil-helix domain containing 4)
- GALNT11 (polypeptide N-acetylgalactosaminyltransferase 11)
- BOD1 (biorientation of chromosomes in cell division 1)
- GTF2A1 (general transcription factor IIA subunit 1)
- TNNI3K (TNNI3 interacting kinase)
- PROSER3 (proline and serine rich 3)
- TAX1BP1 (Tax1 binding protein 1)
- PDGFC (platelet derived growth factor C)
- NLGN2 (neuroligin 2)
- NCOA4 (nuclear receptor coactivator 4)
- EIF4EBP1 (eukaryotic translation initiation factor 4E binding protein 1)
- IGFBP5 (insulin like growth factor binding protein 5)
- COMMD6 (COMM domain containing 6)
- PGRMC1 (progesterone receptor membrane component 1)
- DUSP14 (dual specificity phosphatase 14)
- HOXB4 (homeobox B4)
- PCLO (piccolo presynaptic cytomatrix protein)
- ZNF791 (zinc finger protein 791)
- SKP1 (S-phase kinase associated protein 1)
- MIF (macrophage migration inhibitory factor)
- CLTA (clathrin light chain A)
- PTMS (parathymosin)
- CALM2 (calmodulin 2)
- SERPING1 (serpin family G member 1)
- BORCS5 (BLOC-1 related complex subunit 5)
- ERH (ERH mRNA splicing and mitosis factor)
- LSM3 (LSM3 homolog, U6 small nuclear RNA and mRNA degradation associated)
- ZBTB6 (zinc finger and BTB domain containing 6)
- MAGEB1 (MAGE family member B1)
- CETN1 (centrin 1)
- SAYSD1 (SAYSVFN motif domain containing 1)
- SYNE1 (spectrin repeat containing nuclear envelope protein 1)
- SHC4 (SHC adaptor protein 4)
- TROAP (trophinin associated protein)
- TMEM184B (transmembrane protein 184B)
- ITGB3BP (integrin subunit beta 3 binding protein)
- HINT1 (histidine triad nucleotide binding protein 1)
- TATDN2 (TatD DNase domain containing 2)
- BOLA1 (bolA family member 1)
- KLHL22 (kelch like family member 22)
- TMCO6 (transmembrane and coiled-coil domains 6)
- FGG (fibrinogen gamma chain)
- DBI (diazepam binding inhibitor, acyl-CoA binding protein)
- LZTS1 (leucine zipper tumor suppressor 1)
- SIDT2 (SID1 transmembrane family member 2)
- CLOCK (clock circadian regulator)
- TOMM5 (translocase of outer mitochondrial membrane 5)
- UROS (uroporphyrinogen III synthase)
- VGF (VGF nerve growth factor inducible)
- HIF1A (hypoxia inducible factor 1 subunit alpha)
- RCE1 (Ras converting CAAX endopeptidase 1)
- GCSH (glycine cleavage system protein H)
- RNF146 (ring finger protein 146)
- RGN (regucalcin)
- MYCBP (MYC binding protein)
- FGA (fibrinogen alpha chain)
- MRPL50 (mitochondrial ribosomal protein L50)
- CAMK1D (calcium/calmodulin dependent protein kinase ID)
- PDE3B (phosphodiesterase 3B)
- DCTPP1 (dCTP pyrophosphatase 1)
- LTBP4 (latent transforming growth factor beta binding protein 4)
- ALPK3 (alpha kinase 3)
- VASN (vasorin)
- RPL26 (ribosomal protein L26)
- NES (nestin)
- CDC26 (cell division cycle 26)
- BAG4 (BAG cochaperone 4)
- MSX1 (msh homeobox 1)
- TIMM9 (translocase of inner mitochondrial membrane 9)
- TUBB4A (tubulin beta 4A class IVa)
- TPM1 (tropomyosin 1)
- XTBD1 (XRN2 binding domain containing 1)
- TMPO (thymopoietin)
- ST3GAL6 (ST3 beta-galactoside alpha-2,3-sialyltransferase 6)
- LIPH (lipase H)
- STMN2 (stathmin 2)
- STK33 (serine/threonine kinase 33)
- YAP1 (Yes1 associated transcriptional regulator)
- TPM4 (tropomyosin 4)
- CDC25B (cell division cycle 25B)
- PRRG1 (proline rich and Gla domain 1)
- TPM2 (tropomyosin 2)
- ADGRG1 (adhesion G protein-coupled receptor G1)

Down-regulated or lower (149):
- NET1 (neuroepithelial cell transforming 1)
- PLAUR (plasminogen activator, urokinase receptor)
- SGSH (N-sulfoglucosamine sulfohydrolase)
- COL14A1 (collagen type XIV alpha 1 chain)
- CDKN1B (cyclin dependent kinase inhibitor 1B)
- DUSP4 (dual specificity phosphatase 4)
- LCP1 (lymphocyte cytosolic protein 1)
- HNRNPC (heterogeneous nuclear ribonucleoprotein C)
- F8A1 (coagulation factor VIII associated 1)
- MTERF2 (mitochondrial transcription termination factor 2)
- YPEL5 (yippee like 5)
- DFFB (DNA fragmentation factor subunit beta)
- ZNF711 (ZFX family zinc finger ZNF711)
- ZNF655 (zinc finger protein 655)
- WNK2 (WNK lysine deficient protein kinase 2)
- MTMR10 (myotubularin related protein 10)
- KLF2 (KLF transcription factor 2)
- OTC (ornithine transcarbamylase)
- PET100 (PET100 cytochrome c oxidase chaperone)
- HELQ (helicase, POLQ like)
- ZNF646 (zinc finger protein 646)
- MIDN (midnolin)
- RNF4 (ring finger protein 4)
- SLF2 (SMC5/6 complex localization factor 2)
- DNAJB5 (DnaJ heat shock protein family (Hsp40) member B5)
- ZNF808 (zinc finger protein 808)
- PSEN2 (presenilin 2)
- NEB (nebulin)
- ARHGDIB (Rho GDP dissociation inhibitor beta)
- PPM1L (protein phosphatase, Mg2+/Mn2+ dependent 1L)
- PCBD2 (pterin-4 alpha-carbinolamine dehydratase 2)
- HELB (DNA helicase B)
- FBXL14 (F-box and leucine rich repeat protein 14)
- ATP8B2 (ATPase phospholipid transporting 8B2)
- PIGL (phosphatidylinositol glycan anchor biosynthesis class L)
- ROGDI (rogdi atypical leucine zipper)
- TAF1D (TATA-box binding protein associated factor, RNA polymerase I subunit D)
- CNTN1 (contactin 1)
- ERN1 (endoplasmic reticulum to nucleus signaling 1)
- SLC25A38 (solute carrier family 25 member 38)
- CTTNBP2 (cortactin binding protein 2)
- MID1IP1 (MID1 interacting protein 1)
- RPGR (retinitis pigmentosa GTPase regulator)
- GLI2 (GLI family zinc finger 2)
- F8 (coagulation factor VIII)
- PPP1R3D (protein phosphatase 1 regulatory subunit 3D)
- SGCB (sarcoglycan beta)
- ALOXE3 (arachidonate epidermal lipoxygenase 3)
- CD22 (CD22 molecule)
- TMEM263 (transmembrane protein 263)
- RAB6D (RAB6D, member RAS oncogene family)
- EFCAB7 (EF-hand calcium binding domain 7)
- TMEM222 (transmembrane protein 222)
- CCDC34 (coiled-coil domain containing 34)
- EMP3 (epithelial membrane protein 3 (MAM blood group))
- HSPH1 (heat shock protein family H (Hsp110) member 1)
- ADCY10 (adenylate cyclase 10)
- BHLHE40 (basic helix-loop-helix family member e40)
- DMTN (dematin actin binding protein)
- SLC2A3 (solute carrier family 2 member 3)
- DCLRE1C (DNA cross-link repair 1C)
- NOLC1 (nucleolar and coiled-body phosphoprotein 1)
- GPANK1 (G-patch domain and ankyrin repeats 1)
- OPA3 (outer mitochondrial membrane lipid metabolism regulator OPA3)
- PRKAB2 (protein kinase AMP-activated non-catalytic subunit beta 2)
- MCPH1 (microcephalin 1)
- STARD3NL (STARD3 N-terminal like)
- ABITRAM (actin binding transcription modulator)
- IGFBP3 (insulin like growth factor binding protein 3)
- BHLHA15 (basic helix-loop-helix family member a15)
- TLL2 (tolloid like 2)
- RUNX3 (RUNX family transcription factor 3)
- KLHL23 (kelch like family member 23)
- SLC4A3 (solute carrier family 4 member 3)
- AUNIP (aurora kinase A and ninein interacting protein)
- IFT54 (intraflagellar transport 54)
- CENPO (centromere protein O)
- MAFK (MAF bZIP transcription factor K)
- PBLD (phenazine biosynthesis like protein domain containing)
- ZC3H12C (zinc finger CCCH-type containing 12C)
- CMPK2 (cytidine/uridine monophosphate kinase 2)
- ZNF57 (zinc finger protein 57)
- KMT5C (lysine methyltransferase 5C)
- SLC35B1 (solute carrier family 35 member B1)
- PWWP3A (PWWP domain containing 3A, DNA repair factor)
- SLC25A37 (solute carrier family 25 member 37)
- NR4A1 (nuclear receptor subfamily 4 group A member 1)
- TEPSIN (TEPSIN adaptor related protein complex 4 accessory protein)
- METTL6 (methyltransferase 6, tRNA N3-cytidine)
- CD81 (CD81 molecule)
- ZNF367 (zinc finger protein 367)
- HES1 (hes family bHLH transcription factor 1)
- LEPROTL1 (leptin receptor overlapping transcript like 1)
- KLHL15 (kelch like family member 15)
- CPTP (ceramide-1-phosphate transfer protein)
- LRIG2 (leucine rich repeats and immunoglobulin like domains 2)
- TTC3 (tetratricopeptide repeat domain 3)
- CLCN5 (Cl-/H+ antiporter 5)
- TRERF1 (transcriptional regulating factor 1)
- MTA1 (metastasis associated 1)
- MIS12 (MIS12 kinetochore complex component)
- PCBD1 (pterin-4 alpha-carbinolamine dehydratase 1)
- TCOF1 (treacle ribosome biogenesis factor 1)
- TMEM98 (transmembrane protein 98)
- IGFBP6 (insulin like growth factor binding protein 6)
- TNFRSF21 (TNF receptor superfamily member 21)
- ASAP3 (ArfGAP with SH3 domain, ankyrin repeat and PH domain 3)
- PPARD (peroxisome proliferator activated receptor delta)
- ZRANB3 (zinc finger RANBP2-type containing 3)
- AGTPBP1 (ATP/GTP binding carboxypeptidase 1)
- PPIE (peptidylprolyl isomerase E)
- RAB30 (RAB30, member RAS oncogene family)
- SKIL (SKI like proto-oncogene)
- NUDT14 (nudix hydrolase 14)
- LAMA3 (laminin subunit alpha 3)
- METTL25 (methyltransferase like 25)
- SFXN5 (sideroflexin 5)
- CNTNAP3 (contactin associated protein family member 3)
- PKNOX1 (PBX/knotted 1 homeobox 1)
- TIMM10 (translocase of inner mitochondrial membrane 10)
- VMA21 (vacuolar ATPase assembly factor VMA21)
- PRUNE2 (prune homolog 2 with BCH domain)
- KDELR3 (KDEL endoplasmic reticulum protein retention receptor 3)
- DAPK1 (death associated protein kinase 1)
- CASP10 (caspase 10)
- TRAF3IP2 (TRAF3 interacting protein 2)
- PLEKHA3 (pleckstrin homology domain containing A3)
- PPHLN1 (periphilin 1)
- SARAF (store-operated calcium entry associated regulatory factor)
- NAP1L1 (nucleosome assembly protein 1 like 1)
- MAGEF1 (MAGE family member F1)
- POLR2H (RNA polymerase II, I and III subunit H)
- NRM (nurim)
- BTBD9 (BTB domain containing 9)
- KMT2B (lysine methyltransferase 2B)
- ING4 (inhibitor of growth family member 4)
- ZNF729 (zinc finger protein 729)
- ZNF445 (zinc finger protein 445)
- OLFML3 (olfactomedin like 3)
- SGTB (small glutamine rich tetratricopeptide repeat co-chaperone beta)
- PCDHGA10 (protocadherin gamma subfamily A, 10)
- PLSCR1 (phospholipid scramblase 1)
- TP53 (tumor protein p53)
- GTF2IRD1 (GTF2I repeat domain containing 1)
- LRRC58 (leucine rich repeat containing 58)
- ATP8B1 (ATPase phospholipid transporting 8B1)
- TTC17 (tetratricopeptide repeat domain 17)
- MSANTD4 (Myb/SANT DNA binding domain containing 4 with coiled-coils)
- ADGRA3 (adhesion G protein-coupled receptor A3)
